# PIGS

Organism: Homo sapiens
Source: Harmonizome dataset CM4AI KOLF21J CRISPRi Gene Perturbation Atlas
Set type: gene perturbation
Association: gene-gene perturbation associations by differential expression of gene A following perturbation of gene B
Measurement: gene expression by RNA-seq

phosphatidylinositol glycan anchor biosynthesis, class S. This gene encodes a protein that is involved in GPI-anchor biosynthesis. The glycosylphosphatidylinositol (GPI) anchor is a glycolipid found on many blood cells and serves to anchor proteins to the cell surface. This gene encodes an essential component of the multisubunit enzyme, GPI transamidase. GPI transamidase mediates GPI anchoring in the endoplasmic reticulum, by catalyzing the transfer of fully assembled GPI units to proteins. [provided by RefSeq, Jul 2008] (NCBI Entrez Gene Database, 94005)

Increased expression (222):
SLC35D3, NANOS2, UGT1A8, MILR1, TMEM151A, OR2B6, DPEP2, SIRPB1, OSR2, TMEM100, SLC26A9, CARD18, PVRIG, P2RY2, ATP6V1B1, PLVAP, SIX6, TMPRSS11F, NKAPL, FGF21, SLC6A7, AADACL3, KCNJ9, KCNJ1, MEIKIN,
DLL4, S100A7, B3GNT9, IL2RA, ACOT12, LGALS4, RNF39, RTP3, SLC28A2, ACTL7A, DSG3, MBD3L3, GDNF, FNDC7, OTUD6A, ABCG5, NOTUM, RPL3L, USP50, FEM1A, GGT5, LRTM3, ANKRD40CL, CRPPA, PWWP3B,
H3-5, NECTIN4, GOLGA6L7, MCHR1, AVPR1B, PROP1, CIROP, DUSP29, SCPPPQ1, SPATA31G1, FAM90A12, SPMIP9, ERLN, PRR20G, CIMAP1B, SYSRN, H2BC26, RHCG, FMO1, ANO3, MYH13, TPTE, TLR1, ZIC4, CUL3,
HPR, TNFRSF17, ZBTB16, TMIE, APOBEC1, TIMD4, ABCC11, MYEOV, LY6K, KCND3, TBX10, GATA2, ABCB11, GPR83, LRRC71, ARL5C, SCML4, KLK11, ENDOU, CPA3, CWH43, MSMP, LRRC32, CHRNA6, AICDA,
ITGB7, C21orf58, PLEKHS1, ITGB2, SMYD1, GPR50, RIPPLY2, PLA1A, CHI3L2, TEKT5, EME2, TPSB2, CDHR5, PTGIR, TESPA1, SERINC4, CST1, PSKH2, ZNF703, WNT7A, LMOD2, VWA3B, AKR1B15, KCNK7, RRH,
ANKRD62, ANXA2R, KCTD5, MMP12, ZC3H11B, KCNK17, GGA1, MS4A12, MOBP, SHISA3, NYX, SFTA2, CACNG3, ZNF831, ZNF492, ISLR2, ANXA9, SPDYE2B, CARD9, MAEL, NUTM2D, NT5DC4, ACTR3C, CHRM4, SLC6A20,
BCL2A1, ITGAM, PFN4, CD8A, TMEM45B, TEX36, GJC2, TBX6, KCNK1, PFDN2, CD177, ZNF732, SHISA2, MRAP2, HEY2, RTCB, SH3PXD2A, TEAD2, PAQR8, SLA, OR2T8, RPS15A, DTNBP1, ZFP57, CHODL,
THUMPD1, CPEB2, GOLPH3L, MTERF1, DACT3, KIAA1217, RABEP2, MATN1, MRPS14, SPG21, NAA60, ZNF600, NFAT5, MCL1, CFAP70, ADAP2, SLU7, REXO5, ATG16L1, RECQL, FLOT2, ZNF280C, POLR3E, STRN, BTN3A2,
ST13, ME2, PSMB6, AARS1, MCEE, P2RY1, SLC9D1, ACYP2, INO80D, CCDC32, EBP, MEGF6, ITGB3BP, HSBP1, TMEM182, AKAP1, DNAJA4, ARHGAP25, TCN2, NMRK1, ENDOV, TMEM94

Decreased expression (118):
NALCN, DCTN2, AMOT, BATF2, TFEB, OCIAD2, ARMC2, ARHGEF6, CTHRC1, LCN10, TMEM106C, PHF20, CLUL1, TCL1B, UBN1, ILF3, PFKM, CD300A, REEP1, GRID1, MS4A15, LANCL3, LRRIQ4, VPREB3, TMEM200C,
KISS1R, FGF4, SGCZ, RP2, PTGER4, GADL1, LHFPL7, CATSPERZ, CFAP157, AJM1, BNC1, FAM186A, HSPB6, AKAP14, KITLG, RAG2, PAX5, SLC15A5, TMEM272, GOLGA8K, SLC22A24, FAM209B, ITGAL, HTR1B, ZNF471,
SLC17A6, LOX, PCDHGB2, CRYBB3, EBF2, PGM5, ANKRD63, SNAPIN, FAM53A, EHHADH, TRIP4, MICB, DLEC1, CATSPER4, SMPD2, KIRREL2, COPS6, CCNJ, NDUFB9, TNKS, GEMIN5, SORT1, PRDM4, SCN2A, GATD3,
H2BC12, TSLIG3C, CLDN1, DSCAM, C1RL, COL6A2, SLC37A4, NEO1, RNF5, DDX42, UNC50, REM2, OMD, PPP2R5C, PRICKLE3, B3GNT4, PPP1R12C, USP53, PCGF1, EPG5, PPM1E, ERICH5, PLAC8, C19orf44, SYCE3,
AKR7A2, BAG1, LRRC37B, THAP8, ANKIB1, SDHC, OPRD1, ICOSLG, SELENOI, PCDH9, CCDC86, SMAD5, HDLBP, COL25A1, CTCFL, NEDD9, RANBP9, PGBD1
